# GABRA3

Organism: Homo sapiens
Source: Harmonizome dataset LINCS L1000 CMAP CRISPR Knockout Consensus Signatures
Set type: gene perturbation
Association: gene-gene associations by differential expression of gene A following perturbation of gene B
Measurement: gene expression by L1000 assay

gamma-aminobutyric acid (GABA) A receptor, alpha 3. GABA is the major inhibitory neurotransmitter in the mammalian brain where it acts at GABA-A receptors, which are ligand-gated chloride channels. Chloride conductance of these channels can be modulated by agents such as benzodiazepines that bind to the GABA-A receptor. At least 16 distinct subunits of GABA-A receptors have been identified. [provided by RefSeq, Jul 2008] (NCBI Entrez Gene Database, 2556)

Increased expression (250):
OLFM1, TXLNA, RPS4Y1, HERPUD1, PTCH1, MGP, GRIA2, CRISPLD2, SORD, MSX1, ZBTB18, ALDH1A3, RAMP1, SNAP25, ATP1A1, ARID4A, HOXB6, PLAT, ENO2, HOXC6, ANO1, INSR, TMX4, CHGB, SERPINF1,
BRD2, FKBP5, SORL1, PCGF2, MLPH, ADO, HAL, IGF1, CXCL14, MATN2, CTSH, NFKB2, RAB25, GREB1, ZDHHC6, A2M, AMDHD2, KANK2, LIG1, MXRA5, STAT3, FBXO11, SRC, MAT2A, GOLGA8A,
DHFR, HNRNPA3, ASRGL1, HOMER2, SMARCA1, DEGS1, TFF3, LRRFIP1, TOMM20, BPHL, TRAPPC3, PRKDC, ANXA6, EPHB2, ALDH1A2, CPVL, KDM5D, RBBP4, PURA, HS3ST1, ITPR3, SMTN, SUCLG2, MARCKSL1, MED1,
HDAC1, ESR1, LONP2, NRN1, PTP4A2, FAM120A, CD99, LPP, ETV1, EPCAM, SAMM50, COCH, EIF1AY, MYH11, COL15A1, TFF1, LOXL1, SLIT2, PRDX2, TBL1X, OGDHL, KCND3, DACH1, DMD, CDC20,
ECHDC2, GAA, IL17RB, PNN, RNASEH2A, NUCKS1, ASF1B, TGFB1I1, SRSF1, PCSK1, CALCA, GPR183, BCHE, KLHL23, PTGES, SERINC5, P4HB, PIK3R1, HLA-DPA1, GNA11, BRD4, SLC43A3, MAP1B, PUM1, TLE2,
REEP1, SGCG, ANP32B, MPPED2, ABHD2, HK1, NAV2, ETV5, GRB14, TIMELESS, PDZRN3, SCG5, WWOX, ADCY3, CACNB2, CCND1, DDX11, PEBP1, RNFT2, ZNF443, ERBB3, BPIFA1, GMDS, NINL, FUBP1,
PCP4, ACSL5, PTPRN2, FGFR1, EYA2, TCF25, PDIA3, COL16A1, LAMC2, ATP6V0E2, COL18A1, ZNF266, MXRA8, AEBP1, NVL, HOMER1, RUFY3, SSRP1, MEN1, PCDH9, TMC5, C7, GALNT11, MUC5B, KIF14,
S100B, CHN2, AGR2, ALDH9A1, HOXB7, MYBL2, CCDC22, PER2, SNRNP200, KCNK3, AKR7A2, NBPF10, SEC61A1, RUBCNL, PLA1A, SRPX, HS2ST1, POSTN, RIOX2, PKN1, THOC2, PER3, NASP, MACROD1, OLFML3,
IARS2, HADHA, TRAPPC12, IMMT, RRM1, PRKCB, FAM50A, SELENOP, ADCY1, KIF2C, NELL2, THBS4, AKAP12, SKAP1, STAP2, SLC20A1, FXYD6, CBR3, SRSF4, ECPAS, FBXO5, SFRP1, SFPQ, CAPZB, CTSZ,
MOXD1, MCM3, SPARC, ACOX2, MTARC1, NCOA6, GLG1, CAD, DCHS1, NCOR2, WFDC2, GINS2, GANAB, CARTPT, TNFRSF1B, RAPSN, MTARC2, METRN, MIS18A, SRSF6, EPS8, SPRY1, MAP2K6, ARID1A, NAXD

Decreased expression (249):
S100A8, S100A9, CSTA, LTF, SERPINB2, LCN2, ANXA1, AKR1C3, CXCL10, GJA1, FABP5, HSPB1, AKR1B10, HTRA1, S100A10, S100A12, MAP7, PERP, LYZ, HMGCS1, XIC, PEG10, KRT14, HBD, ID1,
CAV1, P3H2, ALDH1A1, TARP, TNNT1, CLIC3, HOPX, SLPI, MXRA7, TIMM22, BASP1, CHAC1, CYB5A, GNG11, FABP4, ATF3, AKR1C2, AKR1C1, ID3, PPP1R3C, TM4SF1, SMPDL3A, PLS3, NUDT9, ITGAE,
ELANE, S100P, SGK1, CRYAB, TRIM16, DHRS2, RND3, ABLIM1, CA2, ANXA3, KRT5, S100A4, SLC38A1, CXCL8, TTN, DEFA4, REXO2, HSPB8, SUPV3L1, GPRC5A, TRIP6, H2AC6, GALNT1, IL32, CAV2,
GSTA1, H1-2, DNAJA3, ADIRF, CXCL13, LY96, SNCA, LYN, CXCL9, GPNMB, PRTN3, VTCN1, GNLY, KRT15, RELB, CEACAM8, SRGN, TUFT1, TRIM29, SERPINB5, BAMBI, KRT6A, TPSAB1, CTSD, CXCL11,
KRT13, CEACAM6, SGCE, MMP8, COMMD3, MYL1, CCDC28A, DEPP1, COXFA4L2, H2BC5, F2RL1, TPD52L1, CLC, SLN, DAB2, GSTP1, MB, PLBD1, BPI, CCNG2, KYNU, SLC31A2, KRT17, KRT6B, IL18,
MNAT1, SIRPA, PRKCI, TFEC, KLK10, CD36, NPC2, PRKAR2B, PON2, SERHL2, NXN, PLK2, ADGRG6, KLK5, IFI30, AQP3, SNX3, PTK2B, YPEL5, MAMLD1, MLLT3, TSPAN13, GADD45A, CST7, IL1RN,
ABCC1, CKS2, BMP2, ADM, MINPP1, CLCA2, HSPA1A, BEX3, DCK, BBOX1, BLVRB, AMOTL2, ALDH3A1, FHL1, CHI3L1, BLNK, S100A14, TYROBP, TLE4, VCAM1, STC2, KRT18, CRYBG1, VAMP8, CKM,
OLFML2A, ANXA2P2, CNN3, MMP9, G6PD, RNASE3, ANXA2, SPRR3, ANGPT1, VSNL1, MAGEA3, DENND1B, MIR22HG, CRISP3, IRF1, TAX1BP3, CAPG, CSF2RB, JCHAIN, ENG, BICC1, PTHLH, SLC2A5, FN1, FABP7,
ACTA1, SERPINE2, VEGFC, MALL, SOCS2, DAPK1, TSPO, GPX2, ME1, PRSS3, ZBED2, ATP8B4, POLR2J2, SNRPD2, PI3, CCL2, HBP1, CD38, AKAP9, AVPI1, TNNC2, SC5D, MYBL1, FGFBP1, GABRP,
CPA3, RNASE1, RAPGEF2, KLHL41, NCF2, DIPK1A, RGS2, CYP4B1, RRAS, MDFIC, TNFRSF12A, PYCARD, ATP10D, KRT16, CASD1, KMO, NEU1, PHACTR2, CD8A, ATP6V1D, INPP4B, TMEM267, TGFBI, PFN2

Link: https://ncbi.nlm.nih.gov/gene/2556
